GSE197630 1 V 0 ENZALUTAMIDE HUMAN
Homo sapiens, Enrichr library RummaGEO DrugPerturbations 2025

Study: GSE197630
Set type: genes differentially expressed after treatment with a drug or compound
Resource: https://rummageo.com/

Up-regulated or higher (1155):
AAK1, AARS1, ABCC5, ABHD14B, ABHD17A, ABLIM1, ACBD6, ACBD7, ACKR3, ACOT13, ACOT2, ACP3, ACSL1, ACSS1, ACTL10, ACYP1, ADAM32, ADAT3, ADD3, ADM2, ADRA1A, AFTPH, AKT2, ALDH1A3, ALDH1L2,
ALDH2, ALDH3B2, ALDH6A1, ALKBH5, ALKBH7, ALPK1, AMACR, AMDHD2, ANAPC15, ANKRA2, ANKRD11, ANKRD12, ANKRD13A, ANKRD16, ANKRD34A, ANKRD66, ANP32B, ANP32E, ANXA5, AP1AR, AP1S3, AP3S2, APBB3, APOA1, APOLD1,
APOM, ARF3, ARF6, ARG2, ARHGAP11A, ARHGAP12, ARHGAP28, ARHGAP32, ARHGEF12, ARHGEF39, ARID5B, ARL4A, ARL6IP1, ARL6IP4, ARPC5, ARPIN-AP3S2, ARSA, ASF1A, ASNS, ATF3, ATF4, ATF5, ATF7IP, ATG2B, ATP2C2,
ATP5MC2, ATP6V1G1, ATPAF1, ATXN1, ATXN1L, ATXN3, ATXN7L3B, AUH, AURKA, AURKB, B3GALT9, BACC1, BARX1, BBC3, BBIP1, BCAT1, BCL11B, BCL6, BCL7C, BEST1, BEST4, BET1, BEX2, BHLHE40, BHLHE41,
BICDL2, BICRAL, BIRC2, BIRC5, BLNK, BLOC1S6, BLTP3A, BNIP2, BNIP3L, BRD10, BRD4, BRIP1, BTF3L4, BTG1, C11orf68, C14orf93, C15orf40, C15orf61, C17orf100, C17orf58, C1orf115, C1orf116, C1orf21, C1QTNF6, C20orf204,
C20orf96, C21orf58, C22orf23, C6orf141, C6orf62, C9orf152, CA1, CABP4, CACNA1S, CACUL1, CADPS, CALCOCO1, CALM1, CALM3, CAMK2N1, CAMKK2, CARS1, CBFA2T2, CBR4, CBX4, CBX5, CBY1, CCDC14, CCDC146, CCDC163,
CCDC25, CCDC28B, CCDC34, CCDC71L, CCDC82, CCDC85B, CCDC88A, CCDC90B, CCDC92, CCNB1, CCNB2, CCNG2, CCNI, CCNK, CCR2, CD55, CDC25B, CDC25C, CDC42BPA, CDC42EP1, CDCA3, CDCA7L, CDK19, CDK2AP2, CDK8,
CDKN1B, CDKN2A, CDKN2C, CDKN2D, CDKN3, CEACAM19, CEBPB, CEBPD, CEBPG, CENPA, CENPE, CENPF, CENPH, CENPP, CEP170, CEP20, CEP44, CEP55, CEP63, CEP70, CES4A, CFAP20DC, CFAP73, CFDP1, CFL2,
CFLAR, CGGBP1, CHAC1, CHCHD10, CHMP2A, CHMP4C, CHORDC1, CHRAC1, CIMAP1B, CIZ1, CKAP2L, CKS2, CLCN7, CLDND2, CLEC11A, CLEC1A, CLEC2D, CLIC4, CLTA, CMAS, CMBL, CNBP, CNTRL, COA5, COL16A1,
COL9A3, COMTD1, COQ10A, COQ7, COX20, COXFA4L2, CPEB4, CPLX1, CREBRF, CRIPT, CRYBG1, CRYZ, CSAD, CSAG1, CSF3R, CSRNP2, CSTA, CTAGE9, CTDSP2, CTNND1, CTXN1, CUL4B, CXXC5, CYSTM1, CYTH2,
CZIB, D2HGDH, DAZAP2, DCAF16, DCAF6, DCAF7, DCAKD, DCP2, DDIT3, DDIT4, DDX6, DECR1, DEDD, DEPDC1B, DEPTOR, DHRS1, DHRS11, DHRS3, DHTKD1, DIDO1, DLGAP3, DLGAP4, DLL3, DMGDH, DMTF1,
DNAJC4, DNASE1L1, DNASE1L2, DNASE2, DNPEP, DNPH1, DOCK5, DOP1B, DPEP2, DPYSL2, DQX1, DR1, DUS4L, DUSP16, DUSP19, DUT, DYNLL2, DYRK1B, EEF1AKMT2, EEIG1, EFCAB11, EFNA1, EIF1, EIF2AK1, EIF2S2,
EIF4EBP1, EIF4EBP3, ELAC1, ELF3, ELK4, ELOF1, ENDOV, ENOSF1, ENTPD5, EPHX2, EPN1, EPS15, ERBIN, ERC2, ESCO1, ESPN, ESRP1, ETFBKMT, EVL, EXOSC6, EZH1, FAHD2A, FAM120AOS, FAM168A, FAM217B,
FAM219B, FAM220A, FAM222B, FAM229A, FAM241A, FAM43A, FARP1, FBXL17, FBXL22, FBXL8, FBXO32, FBXO46, FER1L6, FGF13, FGF21, FLCN, FLOT1, FMO5, FN3K, FNBP4, FNIP1, FNIP2, FOXA1, FOXM1, FOXN3,
FOXO3, FRMD4B, FRS2, FRY, FTH1, FTL, FUT3, FZD4, GABARAP, GADD45A, GADD45B, GADD45G, GAMT, GARS1, GAS2L3, GATAD1, GCLC, GDAP1, GDF15, GDNF, GGCT, GHITM, GIT2, GKAP1, GLRX5,
GLTPD2, GLYATL1, GLYCTK, GNAS, GNMT, GNPDA1, GOLGA6L9, GPBP1L1, GPCPD1, GPNMB, GPR176, GPRIN2, GPSM2, GPT2, GPX8, GRB10, GREP1, GRID1, GRPEL2, GSK3B, GTF2E2, GTPBP2, GTSE1, GUCD1, H1-0,
H1-10, H2AX, H2AZ2, H2BC15, H2BC17, H2BC21, H3-3B, H3C7, H4C15, HADHB, HBP1, HCFC1R1, HDGFL3, HECA, HELT, HERPUD1, HEXIM1, HIGD2A, HINT2, HINT3, HIVEP2, HLF, HMGB2, HMGB3, HMGCS2,
HMGN1, HMGN2, HMGN3, HMGN4, HMGN5, HMMR, HNRNPA1, HNRNPA2B1, HNRNPH3, HNRNPUL2, HOGA1, HOXB5, HOXB6, HOXB7, HOXB9, HOXC11, HOXC4, HOXC6, HP1BP3, HPS1, HPS4, HS1BP3, HSBP1L1, HSD17B4, HSD17B8,
HSF4, HSH2D, IARS1, IER5L, IFITM1, IFT80, IGSF3, IGSF5, IKZF4, IL17RE, IL18BP, IL19, IL1R1, IL6R, ING4, INO80D, IQGAP3, IRF2BP2, IRF2BPL, IRF6, IRS2, ISL2, ITIH1, ITM2C, JADE1,
JARID2, JDP2, JMJD1C, JMY, JRKL, JUND, KANSL1, KANSL1L, KANTR, KAT6B, KCP, KCTD13, KIAA1217, KIF14, KIF16B, KIF18A, KIF20A, KIF2C, KIF3C, KIF4A, KLF2, KLF4, KLF6, KLHDC7B, KLHDC9,
KLHL24, KLK4, KMT2E, KMT5A, KNDC1, KNSTRN, KRABD2, KRABD5, KRIT1, KRT10, KRTCAP3, LACTB2, LAMP3, LAMTOR3, LAMTOR4, LATS2, LCN12, LDOC1, LENG8, LGALS8, LHX9, LIX1L, LMNTD2, LMO4, LNP1,
LONP1, LPO, LRIF1, LRRC26, LRRC31, LRRC36, LRRC37B, LRRC51, LRRC58, LRRFIP2, LRRK1, LYPLAL1, LYRM9, LZTFL1, MAL2, MAP1B, MAP1LC3B, MAP3K13, MAP3K8, MAPK15, MAPK1IP1L, MAPK3, MAPK6, MAPK8, MAPKAPK5,
MARCHF8, MARCHF9, MARF1, MAT1A, MAVS, MB, MBLAC1, MBNL1, MCCC2, MCUR1, MEF2D, METTL27, MEX3C, MID1IP1, MIDEAS, MITF, MKNK2, MKRN1, MMAB, MMEL1, MMP1, MMP24OS, MNX1, MOCOS, MOSPD3,
MPG, MPIG6B, MRNIP, MRPL13, MRPL41, MSI2, MT2A, MTHFD2, MTHFR, MTIF3, MTMR10, MTUS1, MXD3, MYEF2, MYZAP, MZT1, MZT2A, MZT2B, N4BP2L1, N4BP2L2, NAA80, NACA, NADK2, NAIP, NAMPT,
NAP1L1, NAPEPLD, NAPSA, NARS1, NATD1, NCOA3, NCOA7, NDC80, NDE1, NDRG1, NDRG3, NDUFA5, NDUFAF3, NEBL, NEK2, NELL2, NFAT5, NFATC1, NFATC4, NFIA, NFIX, NFKBIB, NFYC, NGEF, NIBAN1,
NINL, NOAZFP, NPHP3, NPIPB3, NPIPB7, NPW, NR1D2, NR2F1, NR2F2, NR4A1, NR4A2, NRAS, NRGN, NSMCE2, NT5C2, NUCKS1, NUDCD2, NUDT14, NUDT3, NUDT4, NUF2, NUMA1, NUMB, NUPR1, NUSAP1,
OARD1, OAZ2, OCEL1, OGA, OR13C5, ORAI3, OSR2, OTUD1, OVOL2, OXLD1, PABIR2, PABPC1L, PACSIN2, PAIP2, PAN3, PARP8, PATZ1, PBK, PCBD1, PCBD2, PCBP2, PCDHA6, PCED1A, PCF11, PCGF2,
PCK2, PCLAF, PCLO, PCMTD1, PCNP, PDCD4, PDLIM1, PDZD2, PEBP1, PEDS1, PELI1, PFN1, PGAP2, PGPEP1, PGR, PHACTR4, PHF3, PHF7, PHGDH, PHYH, PHYKPL, PIERCE2, PIF1, PIGY, PKHD1L1,
PKIG, PKMYT1, PLEKHF2, PLIN4, PLK1, PMAIP1, PML, PMM1, PNMA1, PNPLA7, PNRC2, POGZ, POLR2J, POLR2J3, POLR3GL, POTEF, POU2F1, POU2F3, PPARGC1A, PPCS, PPDPF, PPFIA2, PPIA, PPIL2, PPM1H,
PPM1M, PPOX, PPP1CC, PPP1R14C, PPP1R16A, PPP2R3B, PRAC1, PRAMEF18, PRDX1, PRDX5, PRG2, PRICKLE1, PRKCSH, PROSER1, PROSER2, PROSER3, PRPF38B, PRPF40B, PRR11, PRR15L, PRR7, PRRC2C, PSAT1, PSD3, PSIP1,
PSMB7, PSPH, PSRC1, PTEN, PTGR2, PTGR3, PTMA, PTMS, PTP4A2, PTPDC1, PTPRR, PTRH1, PTTG1, PUM2, PXMP2, PYCR1, PYROXD1, PYURF, QRICH2, RAB17, RAB26, RAB39B, RAB43, RAB5A, RAB5B,
RAB6A, RAB7A, RAB8B, RAB9A, RAD17, RAD21, RALY, RAP1A, RAPH1, RASA3, RASL10A, RASSF3, RB1CC1, RBM3, RBM47, RBP5, RC3H2, RCC2, RCCD1, RDM1, REPIN1, REPS1, REX1BD, RFFL, RGMB,
RGS16, RGS18, RGS3, RHEB, RHEBL1, RHNO1, RHOQ, RIDA, RMND5A, RNASEL, RNF10, RNF11, RNF115, RNF125, RNF126, RNF187, RNF38, RNF44, ROBO3, RORC, RPL12, RPL14, RPL22, RPL28, RPL3,
RPL36A, RPRD1A, RPS2, RPS23, RPS6KA2, RRAGC, RRAGD, RRAS, RSL24D1, RTKN2, RTL8A, RTL8C, RUMY1, RUMY2, RUMY3, RUMY4, RWDD3, S100A11, S100A9, SAP18, SAP30L, SARS1, SASH1, SAT2, SAV1,
SAXO4, SCGB2B2, SCLT1, SDCBP, SDR39U1, SEC31B, SEC61B, SENP6, SEPHS2, SEPSECS, SEPTIN1, SEPTIN10, SERF2, SERGEF, SERP1, SERPINA3, SESN2, SETD5, SETDB2, SH3BGRL, SH3BGRL3, SH3BP4, SHMT2, SIAH1, SIRT5,
SKA1, SKA2, SLC10A2, SLC1A5, SLC25A23, SLC25A36, SLC25A45, SLC27A3, SLC27A5, SLC33A2, SLC35E2B, SLC38A1, SLC39A3, SLC43A1, SLC45A2, SLC4A5, SLC5A1, SLC60A1, SLC6A20, SLC6A9, SLC7A1, SLC7A11, SLC7A5, SLC7A8, SLX4IP,
SMARCE1, SMC4, SMDT1, SMIM10L1, SMIM14, SMIM15, SMIM29, SMIM30, SMIM45, SNRPA, SNX16, SOD1, SOS1, SOX9, SP100, SPACA9, SPART, SPATA2, SPATC1L, SPC24, SPDEF, SPDL1, SPG21, SPRED2, SPRING1,
SPTSSA, SRGAP2, SRGAP2B, SRP9, SRSF5, SRSF8, SRSF9, SS18, SS18L2, SSU72, STC2, STK11, STK17B, STK24, STMN1, STMND1, STMP1, STX19, STX7, STYXL2, SUCLG2, SUDS3, SULT4A1, SUMO1, SUPT7L,
SVIP, SYBU, SYCE2, SYCP2, SYF2, SYNE2, SYT15B, SYTL5, TACC2, TAF15, TAF8, TAF9, TANK, TBC1D17, TBC1D20, TBC1D3B, TBC1D3L, TCEA1, TCEA2, TCEAL4, TCEAL9, TCF7L2, TEKTIP1, TENM1, TES,
TESMIN, TFDP2, TGIF1, THAP6, THAP8, THBS1, THBS3, THNSL2, THRB, TJP1, TLCD3B, TLE5, TLK1, TMEM107, TMEM160, TMEM219, TMEM230, TMEM263, TMEM267, TMEM65, TMEM91, TMSB10, TNIP1, TNNI1, TNRC6B,
TNRC6C, TOLLIP, TOMM6, TPD52, TPX2, TRA2A, TRAF3IP2, TRAK2, TRAPPC1, TRIB3, TRIM10, TRIM2, TRIM38, TRIM41, TRIM56, TRIM59, TRIM66, TRIM69, TRIOBP, TRIQK, TRIR, TRMT10B, TROAP, TRPS1, TSC1,
TSC22D1, TSC22D3, TSC22D4, TSEN15, TSHZ1, TSLP, TSSK3, TSTD1, TTBK2, TTC3, TTC32, TTC39B, TUBB8B, TUBE1, TUSC1, TXNIP, UAP1L1, UBALD1, UBALD2, UBE2B, UBE2C, UBE2D1, UBE2D2, UBE2E3, UBE2H,
UBE2J1, UBE2R2, UBE2S, UBE2V1, UBL3, UBN2, UCN, UFM1, ULBP1, ULK2, UMODL1, USF2, USP53, VAC14, VAMP2, VAMP4, VAPA, VCX2, VEGFA, VGLL4, VHL, VMA21, VPS37D, VSIG2, VWA2,
VWA5A, WBP2, WDR45, WDSUB1, XIAP, XPOT, YARS1, YDJC, YIPF4, YPEL2, YPEL3, YPEL5, YY1, ZBED3, ZBTB10, ZBTB18, ZBTB20, ZBTB37, ZBTB38, ZBTB44, ZC3H11A, ZC3H4, ZC3H6, ZCCHC24, ZCCHC8,
ZCRB1, ZFAND1, ZFAND3, ZFAND5, ZFHX4, ZFP36L1, ZFP36L2, ZFPM1, ZFYVE1, ZKSCAN1, ZKSCAN8, ZMAT1, ZMYM6, ZNF121, ZNF165, ZNF175, ZNF213, ZNF236, ZNF24, ZNF268, ZNF302, ZNF358, ZNF362, ZNF385A, ZNF396,
ZNF414, ZNF428, ZNF444, ZNF462, ZNF470, ZNF471, ZNF568, ZNF571, ZNF579, ZNF580, ZNF585A, ZNF585B, ZNF621, ZNF639, ZNF652, ZNF664, ZNF674, ZNF703, ZNF706, ZNF773, ZNF780B, ZNF787, ZNF805, ZNF821, ZNF829,
ZNF846, ZNF865, ZNF883, ZPLD1, ZSWIM4

Down-regulated or lower (1792):
ABCA2, ABCB6, ABCB8, ABCC1, ABCC4, ABCD3, ABCE1, ABCF1, ABCF2, ABCF2-H2BK1, ABCF3, ABHD13, ABHD16A, ABHD2, ABHD6, ACACA, ACADVL, ACAP2, ACAP3, ACER3, ACIN1, ACLY, ACO2, ACOD1, ACSL3,
ACTA2, ACTG1, ACTL6A, ACTN4, ACTR1B, ADAM10, ADAM11, ADAM15, ADAM22, ADAM8, ADAM9, ADGRG6, ADPGK, ADRB2, ADRM1, ADSS2, AEN, AGAP3, AGPAT5, AGRN, AHCTF1, AHCY, AHNAK, AIDA, AIF1L,
AIG1, AIMP2, AK2, AK8, AKAP1, AKAP11, AKAP9, AKIRIN1, AKR1B10, ALAS1, ALCAM, ALDH16A1, ALDH18A1, ALDH1B1, ALG1, ALG10B, ALG11, ALG12, ALG5, ALG6, ALG8, ALOX5, AMFR, AMH, ANAPC5,
ANAPC7, ANK3, ANKLE2, ANKRD44, ANKRD52, ANO10, AP1B1, AP1G1, AP3D1, AP3M1, APEH, APEX1, APLN, APLP1, APLP2, APMAP, APP, AREG, ARGLU1, ARHGAP27, ARHGAP45, ARHGAP6, ARHGEF1, ARHGEF10L, ARHGEF26,
ARL16, ARL6IP5, ARMCX3, ARPC2, ARSD, ARV1, ASAH1, ASCC3, ASPH, ASPSCR1, ATAD1, ATAD2, ATAD3A, ATAD3B, ATG9A, ATIC, ATL3, ATP10A, ATP11B, ATP11C, ATP13A1, ATP13A2, ATP13A3, ATP1A4, ATP1B1,
ATP1B3, ATP2A2, ATP2B1, ATP2B4, ATP2C1, ATP5F1A, ATP5F1B, ATP5PB, ATP6AP1, ATP6AP2, ATP6V0A1, ATP6V0A2, ATP6V0B, ATP6V0E1, ATP6V1A, ATP8B1, ATP9A, ATRAID, ATRN, ATXN10, AUP1, AZGP1, B2M, B3GAT3, B3GLCT,
B4GALNT4, B4GALT4, B4GALT5, B4GAT1, BAHCC1, BAIAP2L1, BAMBI, BARD1, BAZ1A, BCAP31, BCL9L, BCLAF1, BCS1L, BIRC6, BLTP1, BLTP2, BMPR2, BMS1, BOP1, BPNT2, BRCA1, BRCA2, BRI3BP, BRIX1, BRMS1L,
BROX, BRWD1, BSG, BTAF1, BTG2, BZW1, BZW2, C11orf98, C1GALT1C1, C2CD2L, C5orf15, CA12, CACYBP, CALD1, CALR, CALU, CAMK2G, CAMKK1, CAND1, CANT1, CANX, CAP1, CAPN2, CAPNS1, CAPRIN1,
CAPZA1, CBX2, CCDC112, CCDC127, CCDC47, CCDC78, CCDC86, CCND1, CCND3, CCNE2, CCNH, CCNI, CCPG1, CCT2, CCT3, CCT4, CCT5, CCT6A, CCT7, CD151, CD164, CD276, CD320, CD46, CD47,
CD59, CD63, CD81, CD9, CDC37, CDC42BPG, CDC45, CDC50A, CDC5L, CDC6, CDCA7, CDCP1, CDIPT, CDK10, CDK2, CDPF1, CDT1, CELSR1, CELSR2, CEPT1, CERS1, CERS2, CERS6, CGN, CHAF1A,
CHCHD3, CHD4, CHD8, CHEK1, CHEK2, CHID1, CHORDC1, CHPF, CHPF2, CHPT1, CHRNA5, CHTF18, CIAO1, CIRBP, CISD1, CKAP4, CKB, CKS1B, CLCC1, CLDN12, CLDN4, CLDN7, CLIC1, CLN8, CLNS1A,
CLPTM1L, CLSPN, CLSTN1, CLTC, CLU, CLUH, CMTM6, CNDP2, CNIH1, CNIH4, CNNM4, CNOT1, COASY, COCH, COG4, COL18A1, COL4A5, COL6A1, COL6A2, COLGALT1, COMT, COPA, COPB1, COPB2, COPS2,
COPS3, COPS4, CORO7-PAM16, COX6A1, CPE, CPNE7, CPSF1, CPSF2, CPT1A, CREG1, CRELD2, CRIP2, CRTAP, CRYL1, CSE1L, CSPG5, CTNNA1, CTNNB1, CTPS1, CTSH, CTSL, CUL2, CXCL16, CYB561, CYB561D2,
CYB5D1, CYB5R3, CYFIP1, CYP51A1, DAG1, DAGLB, DARS1, DBN1, DBNL, DCAF1, DCPH1, DCTN4, DCTPP1, DCUN1D1, DCUN1D5, DDOST, DDR1, DDRGK1, DDTL, DDX1, DDX18, DDX20, DDX23, DDX24, DDX27,
DDX39A, DDX39B, DDX3X, DDX5, DDX51, DDX52, DDX54, DDX56, DEGS1, DENND1B, DERL1, DGAT2, DGCR2, DGKZ, DHCR24, DHCR7, DHRS13, DHRS7, DHX15, DHX16, DHX30, DHX37, DHX9, DIAPH1, DLG5,
DLST, DMAC1, DNAH1, DNAJA1, DNAJA2, DNAJA3, DNAJB1, DNAJB11, DNAJB14, DNAJB6, DNAJC1, DNAJC11, DNAJC3, DNAJC5, DNAJC7, DNM2, DNMT1, DNPEP, DNTTIP2, DOCK4, DOCK7, DOLK, DOLPP1, DPH2, DPH7,
DPP3, DPP4, DPY19L1, DRG2, DSG2, DSPP, DSTN, DTL, DUS1L, DUSP2, DVL1, DYNC1H1, DYNC1LI1, E2F1, E4F1, EARS2, EBNA1BP2, EBPL, ECD, ECPAS, EDC4, EDEM3, EED, EEF1A1, EEF1A2,
EEF1G, EEF2, EFNA3, EFNA5, EFTUD2, EGFL7, EGFR, EHF, EHMT1, EHMT2, EI24, EID1, EIF2AK3, EIF2B2, EIF2B4, EIF2S1, EIF3A, EIF3B, EIF3D, EIF3G, EIF3H, EIF3I, EIF3L, EIF3M, EIF4A1,
EIF4A2, EIF4B, EIF4G1, EIF4H, EIF6, ELAC2, ELMOD2, ELOVL1, ELOVL5, ELOVL7, ELP3, ELP6, EMB, EMC1, EMC3, EMC7, ENDOD1, ENO1, ENO2, ENPP4, ENSA, ENTPD2, ENTPD6, ENTR1, EPCAM,
EPHB3, EPHB4, EPHX1, EPPK1, EPRS1, EPS15L1, EPS8L2, ERBB2, ERCC2, ERGIC2, ERGIC3, ERLIN1, ERLIN2, ERMP1, ERP44, ERVMER34-1, ESRRA, ESYT1, ESYT2, ETF1, ETFA, EVPL, EWSR1, EXD2, EXOC7,
EXOSC10, EXOSC2, EXT2, EXTL2, EZR, F11R, F2RL1, FA2H, FADS2, FAF2, FAM111B, FAM120A, FAM120C, FAM234A, FAM3A, FAM3C, FAM50A, FANCA, FANCG, FANCI, FAR1, FARSA, FARSB, FASN, FASTK,
FASTKD2, FASTKD4, FAT1, FAXDC2, FBXO28, FBXW5, FDFT1, FEN1, FGFR1, FGFR3, FGFRL1, FHOD1, FICD, FIGNL1, FITM2, FKBP10, FKBP14, FKBP4, FKBP5, FLII, FLNA, FLNB, FLOT2, FN1, FOCAD,
FOLH1, FOXRED2, FRAS1, FTSJ3, FUBP1, FUCA2, FXR1, FXR2, FYTTD1, FZD1, FZR1, G3BP1, G3BP2, GABRB3, GALNT1, GALNT10, GALNT2, GALNT3, GANAB, GART, GATA2, GCN1, GDE1, GDI2, GDPD1,
GEMIN4, GET3, GFM1, GFM2, GFUS, GGCX, GGT7, GHR, GIGYF2, GINS1, GJB1, GJB2, GLB1L2, GLG1, GLRX3, GLYR1, GM2A, GMPS, GNAI1, GNAI3, GNL2, GNL3, GNPTAB, GNS, GOLIM4,
GOLM1, GORASP2, GOT2, GPATCH4, GPC1, GPD2, GPHRA, GPR107, GPR137C, GPRASP2, GPRC5C, GPS1, GRHL2, GRHPR, GSTM3, GTF2H2, GTF2I, GTF3C1, GTPBP4, GUSB, GXYLT1, GYG1, GYS1, HACD2, HACD3,
HADH, HAT1, HAUS7, HAX1, HCCS, HCFC1, HDAC2, HDLBP, HEATR1, HECTD1, HECTD3, HELLS, HERC2, HEXA, HEXB, HGS, HILPDA, HIP1, HIP1R, HIRA, HLA-A, HLA-B, HLA-C, HLA-E, HLTF,
HM13, HMBS, HMGCR, HMOX2, HNRNPA3, HNRNPDL, HNRNPF, HNRNPH2, HNRNPK, HNRNPU, HOMER2, HOOK2, HS2ST1, HS6ST1, HSD17B12, HSP90AA1, HSP90AB1, HSP90B1, HSPA1B, HSPA4, HSPA4L, HSPA5, HSPA8, HSPG2, HSPH1,
HTRA1, HUWE1, HYAL2, HYOU1, IARS2, IBTK, ICMT, ID1, ID2, ID3, IDE, IDH1, IDI1, IFNGR1, IFRD2, IGF2R, IGFBP2, IGFBP3, IL13RA1, IL17RA, IL17RB, IL27RA, IL4R, IL6ST, ILF2,
ILF3, IMP4, IMPDH2, INAFM2, INCENP, INF2, INTS1, INTS3, INTS7, INTS8, IPO13, IPO4, IPO7, IQCB1, IQCE, IQGAP1, IRAK1, IRF3, IRX4, ISYNA1, ITFG1, ITGA3, ITGA6, ITGAV, ITGB1,
ITGB4, ITGB5, ITM2B, ITM2C, ITPR1, ITPR2, ITPR3, ITPRID2, ITPRIP, IYD, JAG1, JAG2, JAGN1, JKAMP, KANK2, KARS1, KCTD5, KDELR1, KDELR2, KDELR3, KDM4B, KDM6A, KIAA0319L, KIAA1549, KIAA2013,
KIDINS220, KIF1A, KIF1B, KIF1C, KIF5B, KIFBP, KIFC2, KLHL17, KLHL20, KLK2, KMT2B, KMT2D, KPNA1, KPNB1, KREMEN2, KRI1, KRT8, KRT80, KTN1, L3MBTL2, LAMA4, LAMA5, LAMC1, LAMP1, LAMP2,
LAP3, LAPTM4A, LAPTM4B, LARP4, LBR, LCMT2, LDHA, LDHB, LDLR, LEMD3, LEPROTL1, LETM1, LGMN, LIMA1, LIMCH1, LIMK2, LMAN1, LMAN2, LMAN2L, LMBRD2, LMF1, LMF2, LMNA, LMNB2, LNPK,
LNX2, LOC112694756, LONP2, LONRF2, LPAR3, LPCAT1, LPCAT3, LPCAT4, LPXN, LRBA, LRCH4, LRIF1, LRP11, LRP12, LRP5, LRP8, LRPAP1, LRPPRC, LRR1, LRRC20, LRRC45, LRRC47, LRRC59, LRRC8B, LRRN1,
LSG1, LSR, LTAP1, LTBR, LTV1, M6PR, MAD1L1, MAEA, MAGEA1, MAGEA10, MAGEA3, MAGED1, MAGED2, MAGEF1, MAGT1, MAN1B1, MAN2A1, MAN2A2, MAN2B1, MAN2B2, MANEA, MANEAL, MANF, MAOA, MAP3K6,
MAP4K2, MAP7, MAPK8IP1, MAPK8IP3, MAPKAPK3, MARS1, MARVELD1, MATN2, MAU2, MBD6, MBOAT2, MBOAT7, MBTPS2, MCCC1, MCM10, MCM3, MCM4, MCM5, MCM6, MCM7, MCMBP, MDC1, MDH2, MED12, MERTK,
MESD, MEST, METTL13, MFAP1, MFAP3, MFN1, MFN2, MFSD1, MFSD2A, MFSD6, MGAT5, MGST1, MGST2, MIA3, MICA, MIGA2, MINPP1, MIOS, MISO1, MKLN1, MLEC, MLH1, MMGT1, MMP12, MMP15,
MMP16, MMS19, MPDU1, MPZL1, MPZL2, MRPL15, MRPL17, MRPL21, MRPL24, MRPL3, MRPL32, MRPL35, MRPL36, MRPL45, MRPL49, MRPL58, MRPS18A, MRPS18B, MRPS22, MRPS27, MRPS34, MRPS35, MRPS7, MRTO4, MSH6,
MSMO1, MSTO1, MTA2, MTARC1, MTDH, MTERF4, MTG1, MTHFD1, MTOR, MTREX, MUL1, MUSK, MYB, MYBBP1A, MYCBP2, MYH10, MYH9, MYL6, MYO19, MYO1E, MYO6, MYORG, NAA15, NAA25, NAAA,
NACC2, NAE1, NAPRT, NASP, NAT10, NAT8, NAXE, NBAS, NBEAL1, NBEAL2, NBPF14, NBPF19, NCAM2, NCAPH2, NCBP1, NCEH1, NCKAP1, NCLN, NCOA3, NCOA4, NCS1, NDC1, NDRG2, NDUFA13, NDUFA9,
NDUFC2, NECAB3, NECAP1, NECTIN1, NEDD4L, NEIL2, NEMP2, NEO1, NETO2, NEURL4, NFE2L1, NFE2L3, NGRN, NHEJ1, NHSL3, NIFK, NIPA1, NIPAL2, NKX3-1, NLE1, NLN, NMD3, NOC2L, NOC3L, NOL11,
NOL12, NOL6, NOLC1, NOM1, NOMO1, NOMO2, NOMO3, NONO, NOP14, NOP2, NOP56, NOP58, NOP9, NOTCH1, NOTCH2, NPC1, NPM1, NPR2, NPTN, NPTX2, NQO1, NRBP1, NRP1, NSDHL, NSFL1C,
NT5C3A, NT5DC1, NTMT1, NUCB1, NUCB2, NUDC, NUDT22, NUDT9, NUP133, NUP153, NUP155, NUP160, NUP188, NUP205, NUP210, NUP54, NUP85, NUP88, NVL, NXF1, OGDH, OGFOD1, OGFOD3, OPLAH, ORC5,
ORMDL2, OS9, OSBP, P3H1, P3H4, P4HA1, P4HA2, P4HB, P4HTM, PA2G4, PABPN1, PAICS, PAK1IP1, PANK1, PAPSS1, PAQR4, PARP1, PARP10, PARP2, PARVB, PATJ, PAXX, PCCB, PCDH1, PCDH7,
PCDHB11, PCMT1, PCNA, PCNX1, PCYOX1, PDCD11, PDCD6IP, PDIA3, PDIA4, PDIA5, PDIA6, PDS5B, PDZD2, PELP1, PEMT, PERM1, PERP, PES1, PFKL, PFKP, PGAM4, PGAM5, PGAP3, PGK1, PGM1,
PGP, PGRMC1, PGRMC2, PHB1, PHB2, PHGDH, PHPT1, PI4KA, PIDD1, PIEZO1, PIGG, PIGK, PIGM, PIGN, PIGO, PIGS, PIGU, PIGW, PISD, PITPNA, PITRM1, PJA1, PKM, PKP3, PLCB3,
PLCG1, PLEC, PLEKHJ1, PLOD1, PLOD3, PLPP1, PLPP6, PLS3, PLXDC2, PLXNA1, PLXNB1, PLXNB2, PMPCA, PNN, PNO1, PNPLA6, PNPT1, PODXL, PODXL2, POFUT1, POLD1, POLDIP3, POLE, POLGARF, POLR1A,
POLR1B, POLR2B, POLR3B, POLR3E, POLR3K, POMGNT1, POMT1, PON2, PPA1, PPAN-P2RY11, PPFIA3, PPIB, PPIC, PPIG, PPM1D, PPME1, PPP2R1A, PPP6R1, PPP6R2, PPP6R3, PPRC1, PPT1, PPY, PQBP1, PRAME,
PRCP, PRDX4, PREPL, PREX1, PRKAR1A, PRKCSH, PRKD1, PRKDC, PRMT1, PRMT5, PROM2, PROS1, PRP4K, PRPF4, PRPF40A, PRPF8, PRPS1L1, PRRC2B, PRRG1, PRXL2B, PSEN2, PSMA4, PSMA6, PSMA7, PSMC1,
PSMD1, PSMD2, PSMD3, PSMD6, PSMG1, PTBP1, PTDSS1, PTDSS2, PTGES2, PTGES3, PTGFRN, PTPN23, PTPRA, PTPRF, PTRH2, PTTG1IP, PUF60, PUM3, PUS7, PVR, PWWP3A, PXYLP1, PYCR3, QARS1, QSOX1,
QSOX2, R3HDM4, RAB14, RABL6, RAD50, RAD54L, RAMP1, RAN, RANBP2, RANBP6, RARS1, RBBP4, RBL1, RBM5, RBM6, RBM8A, RBMX, RCAN2, RCC1, RCN1, RDH11, RDH14, RDX, RECQL4, REEP3,
REEP5, RELCH, RER1, RERE, RETSAT, RFC2, RFC3, RFT1, RFWD3, RGS14, RHBDD3, RHBDF1, RHBDF2, RHOC, RHOT2, RIOK2, RIPOR1, RLIG1, RMDN3, RNASEH1, RNASEH2A, RNF123, RNF130, RNF167, RNF181,
RNF215, RNF6, RORA, RPAP2, RPF1, RPF2, RPL10A, RPL13A, RPL15, RPL17-C18orf32, RPL18, RPL21, RPL22L1, RPL26, RPL4, RPL6, RPL7, RPL7A, RPL7L1, RPL8, RPLP0, RPN1, RPN2, RPP21, RPS10,
RPS3A, RPS5, RPS7, RPSA, RPTOR, RRBP1, RRM1, RRM2, RRP12, RRP7A, RRP9, RRS1, RSL1D1, RTCB, RTEL1, RTKN, RTN3, RTN4, RUSF1, RUVBL1, RYR2, S1PR3, SACM1L, SAFB, SAMD11,
SAMM50, SAR1A, SAR1B, SARAF, SBF1, SBNO2, SC5D, SCAF11, SCAMP1, SCAMP2, SCAMP3, SCAMP4, SCARB1, SCARB2, SCCPDH, SCGB1D1, SCRIB, SDC1, SDC2, SDF4, SEC11C, SEC14L2, SEC14L3, SEC22A, SEC22B,
SEC23A, SEC23B, SEC23IP, SEC61A1, SEC62, SEC63, SECTM1, SEL1L, SELENBP1, SELENOF, SELENOI, SELENOM, SELENOS, SELENOT, SEMA3C, SEMA3F, SEPTIN9, SERBP1, SERINC1, SERINC3, SERINC5, SETD7, SEZ6L2, SF3A1, SF3A3,
SF3B2, SF3B3, SFTPA2, SFXN4, SGPP1, SH3D19, SHROOM3, SIAE, SIGMAR1, SIL1, SKP1, SLBP, SLC11A2, SLC12A2, SLC12A7, SLC12A8, SLC12A9, SLC15A4, SLC16A1, SLC16A3, SLC19A1, SLC19A2, SLC25A15, SLC25A17, SLC25A21,
SLC25A22, SLC25A23, SLC26A6, SLC27A2, SLC27A4, SLC29A1, SLC2A1, SLC2A6, SLC30A1, SLC30A4, SLC30A5, SLC30A6, SLC31A1, SLC33A1, SLC35A3, SLC35B1, SLC35B2, SLC35E1, SLC35F2, SLC36A1, SLC38A10, SLC38A12, SLC39A1, SLC39A14, SLC39A6,
SLC39A7, SLC39A8, SLC44A2, SLC44A4, SLC46A1, SLC49A4, SLC4A2, SLC4A7, SLC50A1, SLC52A2, SLC5A3, SLC5A6, SLC61A1, SLC6A11, SLC6A8, SLC71A1, SLC71A2, SLC7A6, SLC9A2, SLC9A7, SLC9B2, SLC9D1, SMAD6, SMARCA4, SMARCB1,
SMARCD3, SMC1A, SMC5, SMG8, SMPD1, SMPDL3B, SMTN, SMU1, SNAPC3, SND1, SNRNP200, SNRNP40, SNX14, SNX17, SNX19, SON, SORD, SORT1, SPINT1, SPINT2, SPON2, SPOUT1, SPPL2A, SPTAN1, SPTLC1,
SQLE, SRD5A3, SREBF1, SREBF2, SRFBP1, SRP54, SRP68, SRP72, SRPK1, SRPRA, SRPRB, SRRM1, SRSF11, SRSF2, SRSF7, SSB, SSH3, SSR1, SSR2, SSR3, SSR4, ST14, ST6GALNAC4, ST7L, STAT1,
STBD1, STEAP1, STEAP2, STEAP3, STIP1, STK25, STK39, STOML1, STRIP2, STT3A, STT3B, STXBP5L, SUCO, SUMF1, SUMF2, SUN1, SUPT16H, SUPT5H, SUPT6H, SURF1, SURF4, SUSD5, SYNCRIP, SYNGR2, SYNM,
SYPL1, SYTL2, SZRD1, SZT2, TAC4, TACC1, TAF1D, TAF7, TAOK2, TARDBP, TAX1BP1, TBC1D9B, TBCD, TBL2, TBL3, TBX3, TC2N, TCERG1, TCF25, TCIRG1, TCP1, TCTA, TCTN3, TERF2IP, TEX2,
TEX264, TFEB, TFRC, TGFBR1, TGOLN2, THEM6, THOP1, TIMM17A, TIMM21, TIMM23, TIMM50, TIMMDC1, TKT, TLCD1, TLCD3A, TLL2, TLN1, TM2D2, TM2D3, TM7SF2, TM7SF3, TM9SF2, TM9SF3, TM9SF4, TMBIM1,
TMBIM6, TMC4, TMCO1, TMED1, TMED10, TMED2, TMED3, TMED4, TMED5, TMED7, TMED9, TMEM106B, TMEM106C, TMEM109, TMEM123, TMEM131, TMEM132A, TMEM14C, TMEM161B, TMEM165, TMEM168, TMEM18, TMEM185B, TMEM201, TMEM205,
TMEM209, TMEM214, TMEM223, TMEM245, TMEM248, TMEM254, TMEM33, TMEM41A, TMEM43, TMEM47, TMEM59, TMEM62, TMEM68, TMEM87A, TMEM87B, TMEM9, TMEM97, TMEM98, TMEM9B, TMTC4, TMX1, TMX2, TMX3, TMX4, TNFRSF10A,
TNFRSF10D, TNFRSF12A, TNFRSF21, TNPO1, TNRC18, TOMM20, TOMM22, TOMM40, TOMM70, TONSL, TOP1, TOP2B, TOR1A, TOR1AIP1, TOX4, TPCN2, TPI1, TPR, TRAF4, TRAM1, TRAP1, TRIM28, TRIO, TRIP12, TRMT10C,
TRMU, TRPM2, TRRAP, TSC2, TSLIG3A, TSPAN13, TSPAN15, TSPAN3, TSPYL1, TSPYL4, TSR1, TTC13, TTC17, TTC21B, TTC38, TTF2, TTLL12, TTYH2, TUBA1B, TUBA1C, TUBA4A, TUBB, TUBB4B, TUBG1, TUBGCP2,
TUBGCP4, TUBGCP5, TUBGCP6, TUFM, TUSC3, TUT7, TXNDC5, TYRO3, TYW1, U2AF2, UAP1, UBA1, UBAC2, UBB, UBC, UBE4A, UBIAD1, UBL4A, UBQLN1, UBR1, UBR2, UBR4, UBR5, UBTF, UBXN8,
UFL1, UGCG, UGGT1, UGGT2, UHRF1, UMPS, UNC119, UNC13B, UNC45A, UNC5B, UNC93B1, UNG, UNKL, UQCC4, UQCRC2, URB2, USO1, USP14, USP15, USP24, USP34, USP5, USP54, USP7, UTP11,
UTP15, UTP18, UTP20, UTP3, UTP4, UTP6, UXS1, VARS1, VARS2, VAV2, VBP1, VCL, VCP, VDAC2, VEZT, VKORC1, VKORC1L1, VMP1, VPS13C, VRK1, VSIG10L, VWA1, WDHD1, WDR1, WDR3,
WDR36, WDR43, WDR44, WDR46, WDR5, WDR62, WDR75, WDR76, WDR90, WFS1, XPNPEP1, XPO1, XPO4, XRCC5, XRCC6, XRN2, XXYLT1, YARS2, YIF1A, YIF1B, YIPF5, YME1L1, YTHDF2, YWHAE, ZBTB11,
ZBTB42, ZC3H13, ZC3HAV1, ZDHHC20, ZDHHC21, ZDHHC23, ZDHHC5, ZDHHC9, ZFR, ZFTRAF1, ZMPSTE24, ZNF239, ZNF511, ZNF512B, ZRANB2, ZW10, ZZEF1
